# Artemether_LS 180

Organism: Homo sapiens
Source: Harmonizome dataset Tahoe Therapeutics Tahoe 100M Perturbation Atlas
Set type: drug perturbation
Association: gene-drug perturbation associations by differential expression of gene following drug perturbation
Measurement: gene expression by RNA-seq

Artemether perturbation in LS 180 cell line (Tahoe Therapeutics)

Increased expression (100):
HSPA5, GAPDH, DSCAM, PABPC1, LMO7, DSPP, HSP90AB1, FAT1, GOLGA4, LDHA, MACF1, HSP90B1, FAM13A, SPTBN1, ITGA6, TXNIP, SLC12A2, RBPJ, NDRG1, AREG, MED13L, RNF145, MDM2, EREG, VMP1,
MBNL2, ENO1, VCL, MYH9, PGK1, ANXA1, CANX, EPS8, MED13, MYO1E, ATP2B1, ERRFI1, PCBP2, WAC, ZFAND3, EIF1, PPP2R2A, CCNY, GFPT1, FHIP1A, SEC31A, RBM39, ITPRID2, UBA6, PICALM,
EEF2, EZR, FNDC3B, GAREM1, KDM3A, TNFRSF10B, PUM2, ZNF292, TRIM2, KMT2E, CLTC, TNFRSF21, WDR45B, GARS1, UBC, ESYT2, EEF1A1, CSNK1A1, PTEN, RAB3GAP1, FOS, HNRNPA1, RAB1A, CTNND1, TPD52,
COPA, COG5, SHROOM3, EIF4A2, SLC7A11, PDZD8, OGA, HELZ, YWHAZ, TTC3, CALR, TFG, HERPUD1, BIRC6, ARIH1, AKAP13, ANKRD11, AFF1, RAPGEF2, PSME4, LGR4, PPP6R3, STRN3, VEGFA, STT3B

Decreased expression (100):
NPSR1, TMSB10, CD55, HSP90AA1, ATP1B1, NALF1, ALCAM, RPLP1, MUC5AC, TPT1, FTL, S100A6, ONECUT3, RPL35A, RPS6, TNS4, PDE4D, SLC35F3, RPS19, PRSS3, MT2A, CCND1, GRIN2B, ANTXR2, RPS8,
HMGB1, MUC17, RPL23, IMMP2L, ACTG1, RPL5, MAML3, FAF1, RPL34, PFN1, SERPINE2, HMGA1, TFF3, RPS2, DEK, FRMD5, EHBP1, FERMT1, MTAP, MUC5B, KLK10, RPLP2, DDX60, CCSER1, KLF3,
PPP1R9A, ZC3HAV1, FHIT, GTF2IRD1, RPL36, DDX5, RABGAP1L, TFF1, DGKH, EIF4G3, RAD51B, IGF1R, SH3D19, PPDPF, AGR2, RPL37A, FLNB, RNF217, ZNF33A, RPL26, PCDH9, ABR, FOXP2, LARP1, ANO1,
SAMD5, PSD3, VCAN, LSAMP, RIN2, CBX3, DCBLD2, AFG2A, RPS21, RPL9, TPM4, TRAPPC9, INPP4B, CSTB, HDAC2, HSPD1, RPL18, CALB1, PKP4, SCMH1, MSI2, RPL35, ACTN4, CCDC91, RPL12
